Set: LJP007 HCC515 24H-dasatinib-0.04
Species: Homo sapiens
Database: Enrichr library LINCS L1000 Chem Pert
Set type: genes differentially expressed after treatment with a drug or compound
Resource: https://clue.io/

Up-regulated or higher (55):
FGB PEG3 PGGHG CAPN1 MAP4K4 XBP1 AKR1C2 WFDC2 PON2 FXYD2 RSRP1 FGFR4 UGDH BEX1 LCN2 TNFAIP2 BAMBI SYT1 HMOX1 CTSD WDTC1 IFITM1 CFB WNK1 VAMP1
TOX3 MAOB CD8A SERPINA1 SELENBP1 HLA-DQA1 PDZK1IP1 ST6GAL1 C3 NEAT1 DLK1 MUC1 CP SCNN1A MAPKAPK3 SEC31A RARRES1 MARCHF6 CEBPA P4HTM TCTA ALDH2 TRAK2 AKR1C1 BPTF
CA12 IPO13 NUPR1 S100P AKR1C3

Down-regulated or lower (49):
ADAMTS5, ADO, ALDH1A3, APOBEC3B, AZGP1, CASP7, CDC42, CHIC2, CRYAB, EGR2, ENO1, EREG, F2RL1, F3, FABP5, FABP7, FOSL1, GAS1, HBEGF, IER5, IGF2BP3, KIF14, LIMA1, MAFF, ME2,
MGLL, MICALL1, MRPL19, MTCL1, NIBAN1, NT5E, OGFRL1, PCSK1, PHLDA2, PLA2G2A, PMP22, PRSS2, PRSS3, PTGER4, PTHLH, RBP1, RUBCNL, SERPINB2, SLC2A5, SNAI2, SPATS2L, TM4SF1, TPM1, TYMS
